Organism: Homo sapiens
Source: DSigDB
Evidence: expression signature from Connectivity Map microarrays

Down in HL60 cells (1):
- SLC16A3 (solute carrier family 16 member 3)

Up in MCF7 cells (2):
- SLC7A11 (solute carrier family 7 member 11)
- DDIT4 (DNA damage inducible transcript 4)

Down in PC3 cells (2):
- CYP1B1 (cytochrome P450 family 1 subfamily B member 1)
- HAS2 (hyaluronan synthase 2)

Up in PC3 cells (9):
- DNAJB9 (DnaJ heat shock protein family (Hsp40) member B9)
- FICD (FIC domain protein adenylyltransferase)
- TRIB3 (tribbles pseudokinase 3)
- DDIT4 (DNA damage inducible transcript 4)
- HERPUD1 (homocysteine inducible ER protein with ubiquitin like domain 1)
- DDIT3 (DNA damage inducible transcript 3)
- CXCL2 (C-X-C motif chemokine ligand 2)
- SLC7A11 (solute carrier family 7 member 11)
- SDF2L1 (stromal cell derived factor 2 like 1)

Compound: amiodarone
